Set: CPC006 HCC515 24H-BRD-K54256913-10.0
Species: Homo sapiens
Database: Enrichr library LINCS L1000 Chem Pert
Set type: genes differentially expressed after treatment with a drug or compound
Resource: https://clue.io/

Up-regulated or higher (55):
- AMDHD2 (amidohydrolase domain containing 2)
- ANKRA2 (ankyrin repeat family A member 2)
- ANKRD36BP2 (ankyrin repeat domain 36B pseudogene 2)
- APOE (apolipoprotein E)
- ARHGEF3 (Rho guanine nucleotide exchange factor 3)
- ATP2C1 (ATPase secretory pathway Ca2+ transporting 1)
- ATP5F1C (ATP synthase F1 subunit gamma)
- ATXN10 (ataxin 10)
- B4GALNT1 (beta-1,4-N-acetyl-galactosaminyltransferase 1)
- CASP10 (caspase 10)
- CBFA2T2 (CBFA2/RUNX1 partner transcriptional co-repressor 2)
- CCNA2 (cyclin A2)
- CD86 (CD86 molecule)
- CDC20 (cell division cycle 20)
- CDKL5 (cyclin dependent kinase like 5)
- CEP104 (centrosomal protein 104)
- CERS4 (ceramide synthase 4)
- CIAO3 (cytosolic iron-sulfur assembly component 3)
- CLDN7 (claudin 7)
- COPZ2 (coat protein complex I subunit zeta 2)
- CSN1S1 (casein alpha s1)
- CT62 (cancer/testis associated 62)
- DAXX (death domain associated protein)
- DDX28 (DEAD-box helicase 28)
- DMP1 (dentin matrix acidic phosphoprotein 1)
- ECH1 (enoyl-CoA hydratase 1)
- EDEM3 (ER degradation enhancing alpha-mannosidase like protein 3)
- EZH1 (enhancer of zeste 1 polycomb repressive complex 2 subunit)
- FGL2 (fibrinogen like 2)
- GOLGA1 (golgin A1)
- GRK3 (G protein-coupled receptor kinase 3)
- HLF (HLF transcription factor, PAR bZIP family member)
- HPRT1 (hypoxanthine phosphoribosyltransferase 1)
- HROB (homologous recombination factor with OB-fold)
- HYMAI (hydatidiform mole associated and imprinted)
- ITGB5 (integrin subunit beta 5)
- KCNK1 (potassium two pore domain channel subfamily K member 1)
- L1CAM (L1 cell adhesion molecule)
- NENF (neudesin neurotrophic factor)
- PHKB (phosphorylase kinase regulatory subunit beta)
- PPIL2 (peptidylprolyl isomerase like 2)
- PSME2 (proteasome activator subunit 2)
- PUDP (pseudouridine 5'-phosphatase)
- PWP1 (PWP1 homolog, endonuclein)
- RAD50 (RAD50 double strand break repair protein)
- RNF167 (ring finger protein 167)
- RPN1 (ribophorin I)
- SLC35A1 (solute carrier family 35 member A1)
- SYK (spleen associated tyrosine kinase)
- TAF1A (TATA-box binding protein associated factor, RNA polymerase I subunit A)
- TAF4 (TATA-box binding protein associated factor 4)
- TKFC (triokinase and FMN cyclase)
- TRIM13 (tripartite motif containing 13)
- XBP1 (X-box binding protein 1)
- ZMIZ1 (zinc finger MIZ-type containing 1)

Down-regulated or lower (56):
- ZNHIT3 (zinc finger HIT-type containing 3)
- COL4A3 (collagen type IV alpha 3 chain)
- BICD2 (BICD cargo adaptor 2)
- CPNE6 (copine 6)
- CACYBP (calcyclin binding protein)
- ACTG1 (actin gamma 1)
- SNCA (synuclein alpha)
- HSPA14 (heat shock protein family A (Hsp70) member 14)
- GPD2 (glycerol-3-phosphate dehydrogenase 2)
- ZNF787 (zinc finger protein 787)
- ZNF79 (zinc finger protein 79)
- ZNHIT6 (zinc finger HIT-type containing 6)
- FOLR1 (folate receptor alpha)
- ADAM23 (ADAM metallopeptidase domain 23)
- IL17RC (interleukin 17 receptor C)
- HSPA1A (heat shock protein family A (Hsp70) member 1A)
- CALHM2 (calcium homeostasis modulator family member 2)
- GRID2 (glutamate ionotropic receptor delta type subunit 2)
- KCNK15 (potassium two pore domain channel subfamily K member 15)
- LINC01565 (long independently transcribed non-coding RNA 1565)
- CAD (carbamoyl-phosphate synthetase 2, aspartate transcarbamylase, and dihydroorotase)
- ACKR1 (atypical chemokine receptor 1 (Duffy blood group))
- TFAP2A (transcription factor AP-2 alpha)
- ASAP3 (ArfGAP with SH3 domain, ankyrin repeat and PH domain 3)
- BHLHE40 (basic helix-loop-helix family member e40)
- TEF (TEF transcription factor, PAR bZIP family member)
- CRISP3 (cysteine rich secretory protein 3)
- ANGEL2 (angel homolog 2)
- ARID5A (AT-rich interaction domain 5A)
- SMNDC1 (survival motor neuron domain containing 1)
- UBE3C (ubiquitin protein ligase E3C)
- AKTIP (AKT interacting protein)
- CCN1 (cellular communication network factor 1)
- CYP2W1 (cytochrome P450 family 2 subfamily W member 1)
- EZR (ezrin)
- ZNF783 (zinc finger protein 783)
- CPOX (coproporphyrinogen oxidase)
- FBXO9 (F-box protein 9)
- RPL39L (ribosomal protein L39 like)
- ACSBG1 (acyl-CoA synthetase bubblegum family member 1)
- TADA3 (transcriptional adaptor 3)
- FAM149B1 (family with sequence similarity 149 member B1)
- CRK (CRK proto-oncogene, adaptor protein)
- DRD2 (dopamine receptor D2)
- CCNH (cyclin H)
- H2BC8 (H2B clustered histone 8)
- APRT (adenine phosphoribosyltransferase)
- RAF1 (Raf-1 proto-oncogene, serine/threonine kinase)
- CNTNAP1 (contactin associated protein 1)
- GABRP (gamma-aminobutyric acid type A receptor subunit pi)
- ZNHIT2 (zinc finger HIT-type containing 2)
- PMM2 (phosphomannomutase 2)
- CA4 (carbonic anhydrase 4)
- COMMD8 (COMM domain containing 8)
- PSG3 (pregnancy specific beta-1-glycoprotein 3)
- SLITRK2 (SLIT and NTRK like family member 2)
